# CPC006 THP1 6H-ku 0060648 trihydrochloride-10.0

Organism: Homo sapiens
Source: Enrichr library LINCS L1000 Chem Pert
Set type: genes differentially expressed after treatment with a drug or compound
Resource: https://clue.io/

Up-regulated or higher (96):
MPZL1, APOE, PLPBP, MAP2K2, JAG2, VAPB, ADSL, NPHS1, MEAK7, COL1A1, MTMR7, MARS1, GTF2H3, ERG, C1orf54, THOC2, LAP3, TBC1D9B, COPZ2, APBA1, BAP1, HEATR1, DLGAP2, ODR4, GOLGA1,
FOXC2, P4HA2, DKFZP434A062, BRD3OS, EFNB2, IQGAP1, AKAP8L, RELB, LSM14A, APMAP, CCND2, MT1G, SMC1A, COPZ1, FAM182B, NTRK2, NOTCH1, NCR3, ATP6V0A1, ODAD2, ACAA2, AK2, DECR2, C6orf120, GBE1,
CDC14B, TRIM13, FAH, NRG1, NBR1, DPT, ABR, HRH3, DYRK2, CFH, TAF4, CEP97, BIRC2, CDH6, CAP2, EI24, LOX, ACO2, KAT8, ARF3, DCAF11, ADCK2, VWA7, HMOX2, ARIH1,
ABCB4, DTL, AMDHD2, COIL, LRFN4, ABI2, TLCD3A, FAM234B, ENPP1, ERG28, GRK6, ANKRD26, GMFB, EPOR, ETV2, HK1, MEIS3P1, CAPN10, CDC14A, TCTA, CH25H

Down-regulated or lower (100):
EPB41L2 HSPA13 ZMYM2 CSTF1 FBN1 ARHGAP15 CD320 NR4A2 ABHD2 CAPZB HS3ST1 GRAMD4 ATP2C2 DPF2 CTNNA1 BMAL1 ARSJ HAUS5 BCAT1 TIMM9 ACAA1 CTBS PRR15L AOX1 ALX3
PARP2 SMNDC1 CCN2 COBLL1 GABRE NIPSNAP1 CEP135 TMEM242 CAD FBXO9 CASP2 PCLAF GABRR2 LPGAT1 FAT1 ADAMTSL2 ASB4 HCN2 BBS4 CHAT CYB561D2 CLIC3 FLNB EID1 CYP1A1
SPDL1 GNAS ITCH ITSN1 DPP6 SLF2 SMYD3 BMP1 BMP4 EPHX2 ARF1 CDV3 HSF1 MVB12B RAI14 DEPDC5 CPEB1 CPA4 ZNF862 AKR1C1 HTR1D FBLN5 ARID5A FUBP3 CAPNS1
UBE3C VPS72 FOXO1 GATA3 ACTR2 TNIP1 GBP1 SMARCC1 IFNA2 FGFR3 CNNM3 CDC42EP2 CAT FNBP1 SH3BP5 KCND3 IDS MACF1 MRPL19 PTPRK CNTRL DTNA FMO2 EXTL3 NRAS
